# BRD-K19220233_JNK-9L_BT20_3_h_1.11_um

Organism: Homo sapiens
Source: Harmonizome dataset LINCS L1000 CMAP Signatures of Differentially Expressed Genes for Small Molecules
Set type: small molecule perturbation
Association: gene-small molecule associations by differential expression of gene following small molecule perturbation
Measurement: gene expression by L1000 assay

Increased expression (30):
ANOS1, APOD, CTSK, SEMA3C, AEBP1, LARS1, LOC100272216, GUSBP3, NUSAP1, GNPTAB, MDFIC, HSP90B1, SPON2, GOLGA4, DDX17, ASPN, LAMP1, CAV1, PON3, EIF5A, LRRFIP1, NPIPB3, MEF2C, EFEMP1, MAN1A1,
ANKRD36B, MACF1, GSN, 1060P11.3, TCF4

Decreased expression (37):
ADM, ANPEP, ARID4B, CCNE2, CDC25A, CDCA4, CITED2, CNOT4, DDX28, DNAJB1, DUSP5, ELF3, FABP5, FZD7, GADD45B, GATA2, GCH1, HBB, HES1, IER5, LTF, MARCKSL1, NFE2L2, NQO1, NXT1,
PFKFB3, PPIF, RPS4Y1, SGK1, SLC2A3, SLC30A1, TBPL1, TCN1, TGIF1, TIPARP, ZDHHC6, ZFP36L1
